# Prestwick-675-6042

Organism: Homo sapiens
Source: Harmonizome dataset CMAP Signatures of Differentially Expressed Genes for Small Molecules
Set type: small molecule perturbation
Association: gene-small molecule associations by differential expression of gene following small molecule perturbation
Measurement: gene expression by microarray

Increased expression (100):
AGFG1, AMACR, ARHGEF38, ARID3B, BET1L, BICDL1, BIRC3, CACNB1, CCPG1, CD300A, CD47, CD48, CD70, CEP295, CFAP45, CFHR4, CNTNAP2, CREBBP, CRYAB, CTRL, CYP1A1, CYP1B1, DDX51, ELL2, ELP6,
EMP1, ERC2-IT1, FAM234B, FAT4, FBXO21, FCER1G, GAD1, GIPR, GPRIN2, GRAMD1C, GRM3, GRM6, HEY2, ICOSLG, ITGA7, ITGA8, KCNJ15, KIT, KLHL25, KLK7, KMT2A, KRT15, KRTAP5-8, LAMP1, LILRA6,
LIMK1, LRCH4, MAP1LC3C, MBD2, MEF2D, MFGE8, MLLT10, NCOR2, NDUFA2, NSUN6, OR1G1, OR2W1, P3H2, PDE12, PDE3A, PMFBP1, POLM, POU2F2, PPP2R2B, PQBP1, PRB4, PURA, PVR, RGS12, RIMS3,
RORC, RXRB, SAMD9, SCAMP1, SECTM1, SERPINB5, SHFL, SIRT5, SLC6A13, SLC9A8, SOX10, STAC, STK17A, SV2A, SYN3, SYNDIG1, TFAP2A, TFPI2, TNKS, TP63, TPM2, TTC38, VIM, WDR55, ZNF446

Decreased expression (98):
- ACAD10 (acyl-CoA dehydrogenase family member 10)
- ADCY7 (adenylate cyclase 7)
- ADGRG2 (adhesion G protein-coupled receptor G2)
- ANP32A-IT1 (ANP32A intronic transcript 1)
- AOC2 (amine oxidase copper containing 2)
- ASPHD1 (aspartate beta-hydroxylase domain containing 1)
- ATG10 (autophagy related 10)
- B3GNT3 (UDP-GlcNAc:betaGal beta-1,3-N-acetylglucosaminyltransferase 3)
- B4GALNT1 (beta-1,4-N-acetyl-galactosaminyltransferase 1)
- B9D2 (B9 domain containing 2)
- BAG4 (BAG cochaperone 4)
- BAHD1 (bromo adjacent homology domain containing 1)
- BMP15 (bone morphogenetic protein 15)
- C14orf93 (chromosome 14 open reading frame 93)
- C1QB (complement C1q B chain)
- C22orf46P (chromosome 22 open reading frame 46, pseudogene)
- CCDC25 (coiled-coil domain containing 25)
- CCDC85C (coiled-coil domain containing 85C)
- CCDC88C (coiled-coil and HOOK domain protein 88C)
- CDADC1 (cytidine and dCMP deaminase domain containing 1)
- CEACAM4 (CEA cell adhesion molecule 4)
- CHAC1 (ChaC glutathione specific gamma-glutamylcyclotransferase 1)
- CLDN17 (claudin 17)
- CLIP4 (CAP-Gly domain containing linker protein family member 4)
- CNGB3 (cyclic nucleotide gated channel subunit beta 3)
- CRY2 (cryptochrome circadian regulator 2)
- CRYBB2P1 (crystallin beta B2 pseudogene 1)
- CRYGC (crystallin gamma C)
- CUL9 (cullin 9)
- CUZD1 (CUB and zona pellucida like domains 1)
- DBF4B (DBF4B-CDC7 kinase regulatory subunit)
- DDIT3 (DNA damage inducible transcript 3)
- DES (desmin)
- DMXL1 (Dmx like 1)
- DYSF (dysferlin)
- ENO3 (enolase 3)
- ERN2 (endoplasmic reticulum to nucleus signaling 2)
- EXO5 (exonuclease 5)
- FAM131A (family with sequence similarity 131 member A)
- FAM169A (family with sequence similarity 169 member A)
- FGL1 (fibrinogen like 1)
- FMOD (fibromodulin)
- FOXC1 (forkhead box C1)
- GABRA2 (gamma-aminobutyric acid type A receptor subunit alpha2)
- GAMT (guanidinoacetate N-methyltransferase)
- GPC3 (glypican 3)
- H2AC14 (H2A clustered histone 14)
- HDAC5 (histone deacetylase 5)
- IFI35 (interferon induced protein 35)
- INO80D (INO80 complex subunit D)
- INPP5J (inositol polyphosphate-5-phosphatase J)
- KCNF1 (potassium voltage-gated channel modifier subfamily F member 1)
- KCNK12 (potassium two pore domain channel subfamily K member 12)
- KDM8 (lysine demethylase 8 (putative))
- KPNA5 (karyopherin subunit alpha 5)
- LIME1 (Lck interacting transmembrane adaptor 1)
- LMX1B (LIM homeobox transcription factor 1 beta)
- LPXN (leupaxin)
- MAP3K1 (mitogen-activated protein kinase kinase kinase 1)
- MMP3 (matrix metallopeptidase 3)
- MSI1 (musashi RNA binding protein 1)
- NDE1 (nudE neurodevelopment protein 1)
- NNAT (neuronatin)
- NUDT18 (nudix hydrolase 18)
- OLFML2A (olfactomedin like 2A)
- OSGIN1 (oxidative stress induced growth inhibitor 1)
- PER3 (period circadian regulator 3)
- PHEX (phosphate regulating endopeptidase X-linked)
- PHOX2A (paired like homeobox 2A)
- PIP5K1C (phosphatidylinositol-4-phosphate 5-kinase type 1 gamma)
- PROS1 (protein S)
- PRRG2 (proline rich and Gla domain 2)
- PRSS16 (serine protease 16)
- PRSS53 (serine protease 53)
- RAB30 (RAB30, member RAS oncogene family)
- RAC3 (Rac family small GTPase 3)
- RASSF2 (Ras association domain family member 2)
- RGCC (regulator of cell cycle)
- RNF122 (ring finger protein 122)
- SDC3 (syndecan 3)
- SIGLEC15 (sialic acid binding Ig like lectin 15)
- STAG3 (STAG3 cohesin complex component)
- STRA6 (signaling receptor and transporter of retinol STRA6)
- SYNC (syncoilin, intermediate filament protein)
- TAB1 (TGF-beta activated kinase 1 (MAP3K7) binding protein 1)
- TCTN2 (tectonic family member 2)
- THBS3 (thrombospondin 3)
- TNS2 (tensin 2)
- TUBA3C (tubulin alpha 3c)
- USP27X (ubiquitin specific peptidase 27 X-linked)
- VEGFB (vascular endothelial growth factor B)
- VPS9D1 (VPS9 domain containing 1)
- YY2 (YY2 transcription factor)
- ZNF10 (zinc finger protein 10)
- ZNF134 (zinc finger protein 134)
- ZNF362 (zinc finger protein 362)
- ZNF507 (zinc finger protein 507)
- ZNF701 (zinc finger protein 701)
